# Brivudine_NCI-H2030

Organism: Homo sapiens
Source: Harmonizome dataset Tahoe Therapeutics Tahoe 100M Perturbation Atlas
Set type: drug perturbation
Association: gene-drug perturbation associations by differential expression of gene following drug perturbation
Measurement: gene expression by RNA-seq

Brivudine perturbation in NCI-H2030 cell line (Tahoe Therapeutics)

Increased expression (100):
MT2A, HSPA5, HSP90AB1, MCL1, AKAP12, PM20D1, EEF1A1, TM4SF1, HSPA8, HSP90B1, PPP1R15A, HNRNPA2B1, EGR1, CALR, RPL4, RPL3, UBC, SOD2, HNRNPC, APP, BRD2, APLP2, NPM1, EEF2, MYH9,
EIF4A2, ASPH, IER3, RRM2, HIVEP2, CYP24A1, FOS, ZSWIM6, ITGB1, TPM3, RPS4Y1, DSCAM, SPTBN1, SPAG9, ABL2, DDX5, HNRNPU, SFTPA2, RBM39, VMP1, RPL23, AP2B1, FUS, DNAJC5, MYL6,
PDIA6, RAB7A, YBX1, ARIH1, DYNC1H1, SDC4, HNRNPA1, RPN2, SFPQ, ENO1, EZR, FAM107B, KHDC4, YWHAE, SEC31A, ELOVL5, ABTB2, COPA, NFKBIA, GOLGB1, CSDE1, EIF1, PDE10A, BMP6, EIF3A,
RSRC2, CCNL1, MORF4L2, RPS18, EEF1G, UBAP2L, PPP1R10, B2M, WWOX, NR4A2, RAB1A, EIF4A1, CANX, TPI1, PPP3CA, RPL13A, CXCL2, RPS3, CALU, RAD21, RPL37, HBP1, DENND4A, NABP1, SMOC1

Decreased expression (100):
GAPDH, VIM, ROBO2, ERO1A, CMIP, IGF2, IGFBP3, DOCK4, PITPNC1, TMSB10, GPRC5A, ACTG1, PFN1, TPM4, BICC1, PYGL, FLNB, ERBIN, HMGA1, SAMD4A, ASAP1, SRGAP1, FMNL2, ZBTB20, THSD4,
TRIO, UBASH3B, CFDP1, VDAC1, AK1, EGFR, ZMYND8, PTPRG, BABAM2, RPL35A, ARHGEF28, KTN1, MAML3, PRR16, DENND5B, AGAP1, PTMA, UTRN, S100A6, PDE8A, IGFBP4, SERPINE2, ZFHX3, LMNA, FOXP1,
HSP90AA1, CRIM1, STAT3, KCNMA1, MTHFD1L, PABPC1, ASAP2, EHBP1, EFNA5, NDRG1, PTPN14, RASAL2, NEGR1, SUPT3H, MARK3, TTC28, KCNQ5, HMGA2, PHF20, SLC25A37, CUX1, NFAT5, NQO1, NEBL, DHRSX,
TPD52, RBMS3, PKM, IMMP2L, YY1, PTPN12, SNX6, TBC1D5, SIPA1L1, PRKCE, NEDD4, RNF217, NHSL1, NAV3, TMEM131, PCNX4, NPEPPS, ASTN2, GNB1, TANC2, FRMD6, P3H2, USP34, INPP4B, NRG1
